Set: Aldosterone-0.065 mg/kg in Saline-Rat-Kidney-3d
Species: Rattus norvegicus
Database: Enrichr library DrugMatrix
Set type: genes differentially expressed in rat or human cells and tissues after a compound
Resource: https://ntp.niehs.nih.gov/drugmatrix/

Up-regulated or higher (282):
Stt3b, Stmp1, Immt, C1qa, Rrp7a, Zfp36, Ctsh, Ube2f, Tob2, RT1-DMb, C17h6orf62-ps1, Palm2akap2, Bpnt1, Rnf130, Psat1, Cd74, Dlat, Depp1, Tfam, Pyroxd2, Cldn7, Ca2, Gucy1b2, Ldhal1, Arl2bp,
Ammecr1l, Rmnd5a, Pawr, Rab5if, Egln1, Uba2, Popdc2, Ndufb11, Hadhb, Papss1, Ptcd3, Cltc, Crtap, Fads1, Stard7, Abhd17c, Slc22a12, Nptxr, Kiaa1191, C1qbp, Perp, Pck1, Ephx2, Rhoc, Mpc1,
Tomm22, Calml4, Picalm, Atp5mc3, LOC103690178, Ergic1, Adora3, Ncln, Ccni, Dao, Clec4a3, Mrps7, Ppp1cb, Snx5, Sdcbp, Tpm4, Smndc1, Arf4, Eif4g2, Cotl1, C1qc, Chd4, Defb1, Uap1l1, Galnt11,
Nlgn2, Cebpd, Ahcy, Ermp1, Igfbp3, Rpsa, Ndrg1, Arl8b, Furin, Cnpy3, Tagln2, Umod, Dusp2, Ndufs2, Folr1, Larp4b, Spp1, Vps51, Tmlhe, Pecr, Comt, Pabir1, Sorbs1, Ankrd13c, Pum2,
Lage3, Pgk1, Agxt2, Atp6ap2, Glmp, Cdkn2c, Mta2, Psmd2, Slc38a3, F3, P4hb, Ppp2ca, Hnrnpk, Ipmk, Prc1, LOC100910973, Dpp4, Sdhd, Abca2, Bzw1, Slc7a12, Ripk4, Snw1, Plcg1, Hdac6,
Ivns1abp, Mgat3, Col12a1, Dusp3, Adam10, Pcca, Uqcrh, Sypl1, Chpt1, Atp5mf, Selenop, Prkar2a, Myh9, Sptbn1, Clcn1, Nr1h4, Slc38a2, Akt1, Nedd4, Zfp354a, Loxl1, Psmd11, Glod5, Mat2b, Tmed10,
Spp2, Xylb, Cxcl12, Tubb5, Ppfibp1, Atp6v0e2, Nt5e, Retsat, Bgn, Vdac3, Slc25a25, Anpep, Gfm1, Slc16a1, Rps8, Gldc, Tmem50b, Rbm39, Sc5d, Lgals3bp, Sephs2, Clp1, Nfe2l2, Gk, Use1,
Plcb1, Rfk, Rin2, Pon2, Wsb2, Ccz1, Tubb4b, Chd1l, Dio1, LOC690109, Strn4, Bri3, Slc4a4, Per1, Pttg1ip, Tyrobp, Ptgds, Inhbe, Rnf5, C1qb, Wls, Dnpep, Tfrc, Hnrnpa1, Rb1,
Kcna2, Snx3, Pah, Irf2bpl, Rpl6, Igsf11, Tln1, Mxd4, Rap1gap, Prelid1, Trappc13, Gabarap, Lrpap1, Wbp2, Ndel1, Atrnl1, Ppp1r1a, Src, Mtmr2, Aadat, Lcp1, Zfp36l2, Mgp, Baat, Tpp1,
Inpp5b, Ip6k1, Ei24, Ube2b, Cycs, Sec31a, Ppp4r1, Nme2, Spred2, Pmpca, Col4a1, Itgb1, Lyplal1, Stradb, Ptgr2, Vegfa, Emc10, Zwint, Mtch2, Zc3h15-ps3, Apcs, Etnk1, Rbp1, Marchf6, Slc25a10,
Cp, Nnt, Cd53, LOC494529, Atp6v1a, Tsen34, Tgoln2, Lypla1, Dapk1, Ctbp1, Plbd2, Slc13a2, Gdi2, Acy1, Rab11fip5, Cacul1, Dusp7, Atp6v1c1, Fth1, Lrp2, Laptm4b, Pgap6, Banf1, Get4, Slc30a9,
HIST1H4B, Dock8, Ranbp1, Tacr1, Uqcrc2, Mag, Cfl1

Down-regulated or lower (318):
Grhpr, Rpl32, Ndufb10, Eri1, Sert1, Atp5mc2, Espn, Nipsnap1, Cbr4, Rnaset2, Tardbp, Akr1a1, Tmem205, C13h1orf116, Gamt, Npm1, Cyb5a, Fam91a1, Anapc11, Gsta2, Junb, Slc3a2, Cth, Acaa1b, Slc6a18,
Napa, Sub1, Psmd4, Inmt, Bckdhb, Stk38, Cox19, Ggh, Baz1b, Copb2, Nop58, Ndufa3, Eif2s1, Acss2, Atp5f1d, Pgrmc1, Mccc1, Cndp1, Cox7b, RGD1561181, Thnsl2, Adam15, Hexa, Eef1b2, Lamtor4,
Aldh6a1, Cavin3, Tmem222, Hspa8, Manba, Suclg1, Urod, Ninj1, Fn3k, Pts, Add3, Smad5, Slc31a2, Eif3h, LOC302085, Cyp2e1, Csde1, Slc22a2, Kifc1, Tmcc2, Copz1, Rpl12, Upb1, Ier2, Acat1,
Rida, Fbxo9, Klf6, Sec22b, Dynll1, Hibadh, Ren, Pebp1, Clcnka, Mrpl28, Gnmt, Rps11, Fahd1, Gsta3, Gars1, Hsd11b2, Hspe1, Hoga1, Ppp1cc, Slco1a8, Ezr, Trir, Cisd3, Sdhb, Cox7a2l,
Sult1c2a, Cybc1, Higd2a, Rps10, Gpx2, Nupr1, Zfand6, Atp1b3, Khk, Avpr2, Camk2n1, Adhfe1, Prph, Atp5pb, Gal, Nid2, Acadm, Cmbl, Psmd6, Hmga2, Tacstd2, Fxyd2, Me1, Rab17, Lamp2,
Hikeshi, Arpc1a, Lamp1, Washc3, Nsun2, Psmb3, Bola1, Fuom, Fmo3, Scp2, Ccs, Fmo1, Mgst1, Fahd2a, Pklr, Acsl4, Atp1b1, Sod1, Pdzk1ip1, Slc3a1, Stau1, Ndufv2, Cltrn, Samm50, Ciao2a,
Fh, Gpx3, Zfp36l1, Psmd13, PTHR1, Rab29, Dpys, Iah1, S100a4, Odc1, Mcee, Nit2, Psmb7, Rack1, Sae1, Tst, Ccng1, Bkgd, Amacr, Acaa2, Calm3, Crym, Ybx1, Cxxc5, Ccdc47,
Tgm2, Taldo1, Prdx1, Lamtor2, Sparc, Fam98a, Tff3, G0s2, Cisd1, Bsg, Selenof, Gnb1, Dpp7, Pcbp1, C13h1orf115, Cryab, Fmc1, Nedd8, Nsa2, C20h6orf136, Cwc27, Exosc5, Rps3a, Wfdc2, Glyatl2,
Atp5f1a, Glul, Ak3, Prodh2, Mrfap1, Idh3g, Septin4, Creg1, Mbtps1, Enpep, Crb3, Rps15, Apoe, Cdc42, Rpl39, Mrps25, Aqp7, Grpel1, Hk1, Lmbrd1, RGD1564906, Ltbp4, Pbld1, Rpl23, Nudt4,
Id2, Ndufa5, Commd8, Sfrp2, Akr1b1, Hpgd, Pth2r, Plpp2, St3gal6, Fech, Igfbp5, Ephx1, Ddx1, Etf1, Itm2c, Fos, Hspa5, Slc27a2, Ldhb, Psma4, Ap2m1, Hadh, G6pc1, Acta2, Wdr18,
Atf3, Mal2, Cops6, Tmem256, Echdc2, Tnfsf12, Mrpl42, Armc10, Btf3, Ndufa10l1, Rps6, Adi1, Mrpl41, Msmo1, Rpl21, Rpl10, Rnh1, Psma6, Echs1, Sostdc1, Gng13, Ces1c, Ubqln1, Tpt1, Ran,
Col18a1, Tbca, Anp32a, Prdx2, Vkorc1, Cstb, Polr2i, Nat8f3, Pkig, Pllp, Cops9, Vps25, Nit1, Isyna1, Hcfc1r1, Macrod1, Fbp1, Rps20, Plau, Ctnnal1, Scoc, H1f0, Mrpl16, Atp5mc1, Tmpo,
Ndufb5, Rbis, C5h1orf210, Rraga, Rpl10a, Mrps23, Rps17, Nrep, Amfr, Pmvk, Fbln5, Prkd3, Decr1, Nudt16l1, Nudt16, Bnip3l, Ndufb8, Cx3cl1
